Organism: Homo sapiens
Source: Enrichr library LINCS L1000 Chem Pert Consensus Sigs
Set type: genes differentially expressed after treatment with a drug or compound
Resource: https://maayanlab.cloud/sigcom-lincs/#/Download

Up-regulated or higher (246):
ABCC4, ADAMDEC1, ADCY1, ADGRG6, ADIRF, ADM, AKR7A2, AKR7A3, AKT1, ALDH7A1, ALDOB, AMIGO2, ANOS1, APEX1, APOB, ARNT2, ARPP19, ASAH1, ASPH, ATP2A3, ATXN10, BCL7A, BICC1, BTG3, CA2,
CADM1, CAMK2N1, CAMSAP2, CANT1, CAV2, CCL11, CCL8, CCNB1, CD40, CD86, CDC42BPB, CDKN1C, CEBPB, CHAC1, CHN1, CNN3, COL11A1, COL6A2, CST1, CST4, CXCL10, CXCL11, CXCL9, CYP1B1, DEFA5,
DEPTOR, DIPK1A, DNAJA3, DPYSL3, DST, DTL, DUT, DYNLT1, E2F2, EEF1A2, EGR3, EHBP1, EIF2S3, EIF5A, ERH, ETFA, EXOSC4, EXT1, FAM13A, FANCI, FASN, FBLN1, FBXL12, FBXO21, FGFR2,
FKBP4, FOXG1, FOXN3, FUT8, GATA2, GCH1, GDI1, GJA1, GLUD1, GMFB, GNG11, GPC4, GRB7, GREM1, HEY1, HGS, HLA-DQB1, HMGCS1, HNRNPL, HSD17B2, HSPA13, HSPA2, HSPA4, HSPB7, IARS2,
ID1, IDH3A, IDO1, IGFBP5, INTS1, IPO13, JCHAIN, KCNS3, KRT7, KRT8, KRT81, KYNU, L1CAM, LAP3, LSS, MAGEA3, MAGEA6, MAN2A1, MAN2C1, MCM6, MEIS2, MEST, MGAT2, MICAL2, MMD,
MMP2, MN1, MOCOS, MRPL12, MRPS12, MRPS27, MRTFB, MTG1, MYH10, MYO1D, NADK, NETO2, NIT1, NRIP1, NTS, NUAK1, NUSAP1, NVL, NXN, ORC1, P4HB, PAFAH1B1, PAX5, PBK, PCBP2,
PCLO, PCNA, PDGFC, PDLIM5, PDP1, PFKL, PFKM, PFN2, PHF20, PIEZO1, PLA2G4A, PLCXD1, PLEKHM1, PLOD2, PLXNB2, PLXNC1, PPOX, PPP1R1A, PPP3CA, PRAME, PRIM1, PRMT5, PRPF4, PTGER3, PTPRF,
RAB8A, RANBP1, REG1A, RFNG, RPN1, RRM2, RTL8C, RTN1, SCUBE2, SDF4, SEC14L1, SEMA3C, SH3BP4, SH3GLB2, SHC1, SHISAL1, SHTN1, SLC20A1, SLC24A3, SLC25A14, SLC35E2B, SLC38A2, SLC39A14, SLC6A8, SLC7A7,
SLCO4A1, SNAI2, SNCA, SOCS1, SOX11, SPEN, SRM, SSX1, STARD7, SUPT16H, SUPV3L1, SYNGR2, TARDBP, TBC1D16, TBC1D9, TENT4A, TESK1, TFAP2C, TFF1, TFPI2, TFRC, TGFB1, TGFBI, TIAM1, TIMM9,
TM4SF4, TMEM158, TMEM164, TMEM259, TMSB15A, TMX1, TNC, TNFRSF17, TNNT1, TNS3, TPM2, TPSAB1, TRIB2, TTLL12, TXNDC9, TYMP, UBE2E3, ZEB1, ZNF395, ZNF532, ZNF586

Down-regulated or lower (248):
ABCA3, ABCB1, ABCC5, ABLIM1, ACAT2, ACSL5, ACTA2, ADD3, ADGRG2, AGTPBP1, AGTR1, AHCYL2, AK1, ALOX5AP, AMACR, ANXA1, ANXA6, AOC1, AQP3, ARHGDIB, ARL6IP5, ASCL1, ASRGL1, ATF3, ATP5IF1,
ATP5MG, ATXN7, AVIL, AZU1, BCAS1, BCL3, BHLHE41, BMP2, BPIFA1, BRD2, CALCA, CCL20, CCN2, CD300A, CD3D, CD69, CDC20, CDH1, CEACAM5, CEACAM6, CEACAM7, CELF2, CFAP20, CHD7, CLEC11A,
CLIC1, CLU, CMTM6, COBL, COL3A1, COL4A3, COXFA4L2, CP, CRABP2, CRYAB, CSTA, CTSG, CTSW, CXCL1, CXCL14, CXCL2, CXCL3, CXCL8, CYP1A1, CYTL1, DACH1, DCUN1D4, DDIT3, DDX3Y, DNAJB6,
DYRK3, ECM1, EFNA1, EIF1AY, ELF3, ELF5, ELOB, ELOVL2, EMP1, ENG, EPCAM, ERG, EXPH5, EYA2, FAM107A, FAR2, FBLN5, FMO2, FOS, GABRP, GALNT6, GLIPR1, GMFG, GPR183, GPRC5A,
GPSM3, GPX3, GSAP, GSTA4, GSTP1, GTPBP8, HIP1, HIVEP2, HLA-B, HLA-DQA1, HMOX1, HOPX, HP, HSPB8, ID4, IER3, IFI27, IFI44L, IFITM1, IFITM2, IFRD1, IL2RG, ING3, ITGB2, JMJD1C,
KDM5D, KLF6, KLK10, KLK11, KRT1, KRT14, KRT23, LAT2, LCN2, LCP2, LGALS3, LPL, LSM5, LTF, LYZ, LZTS3, MBP, MGLL, MGP, MMP7, MPO, MSLN, MSX1, MUC4, MUC5B,
MYLK, MYO6, NEU1, NFATC3, NKG7, NME5, NMRK1, NPIPB3, NR1D2, NR2F2, NRIP3, PCP4, PDLIM2, PDZK1IP1, PEG3, PGGHG, PHLDA1, PI3, PLAC8, PLAT, PLAUR, PNMA2, PPP1R15A, PPP1R9A, PRKCH,
PRKCQ, PROM1, PRR5L, PSMB8, PSTPIP2, PTGES, PTHLH, PTPRE, PTPRN2, RAB11FIP1, RCBTB2, RGCC, RGS1, RHOBTB3, RNASET2, RPH3AL, RPS4Y1, RRS1, S100A2, S100A8, S100A9, S100P, SAP18, SELL, SERPINB1,
SERPINB6, SFTPA2, SLC2A3, SLC34A2, SLC39A8, SLC44A4, SLC47A1, SLC6A14, SLCO1B3, SLPI, SORBS2, SORBS3, SORL1, SPINK2, SPINK5, SPRR3, SQOR, SRGN, STK10, STK38, SYNE1, TACSTD2, TARP, TCIM, TENT5A,
TIMM22, TIMP4, TJP2, TLR4, TM7SF3, TMEM176A, TMEM45A, TNF, TNFAIP3, TRIM29, TRIP6, TSPAN12, USP6NL, VAMP8, VPREB1, VWA5A, WFDC2, ZBTB20, ZDHHC11, ZNF107, ZNF430, ZNF83, ZNF91

Set: Oseltamivir-Carboxylate
